Organism: Homo sapiens
Source: Enrichr library LINCS L1000 Chem Pert Consensus Sigs
Set type: genes differentially expressed after treatment with a drug or compound
Resource: https://maayanlab.cloud/sigcom-lincs/#/Download

Up-regulated or higher (246):
ACAA2, ACOT7, ACSL1, ADGRG2, ADGRL2, AGO2, AHNAK2, AKR1B1, ANKRD11, ANXA3, ANXA4, ARG2, ARMCX2, ATP6V0D1, ATP6V1B2, AURKA, AURKB, AUTS2, BAG2, BAHCC1, BCHE, BHLHE41, BIRC5, BMP4, BOP1,
CCDC86, CCDC92, CCL4, CCL5, CCND3, CCNE1, CCNF, CCNI, CD320, CD8A, CD9, CDC20, CDC42EP3, CDC7, CEACAM8, CEP55, CHD1L, CHTOP, CLC, COL16A1, COL1A1, COL6A1, CPSF1, CREB1, CRLF1,
CTPS1, CTSZ, CX3CL1, CXCL10, CXCL11, CXCL13, CXCL9, CYBB, DBF4, DCLRE1C, DEFA4, DEK, DGCR8, DLGAP5, EIF1AY, EIF3B, EZH2, FAIM, FBXO21, FEN1, FOXM1, GAB2, GABRE, GABRP, GLG1,
GLS2, GNA11, GNA15, GPR161, GPR88, GPX7, GTF3A, GZMA, GZMK, HDGF, HMG20B, HMGB1, HNRNPA1, HNRNPD, HNRNPH3, HNRNPM, HSPA8, HSPH1, ICMT, IFNG, IFRD2, IMPA2, INPP5A, IPO5, IRAK1,
ISL1, ITGAE, ITGAM, KANK2, KAZN, KCTD12, KCTD14, KDM1A, KIF18B, KIF20A, KLHL21, KRT14, KRT15, KRT23, KRT7, LAP3, LBH, LIG1, LMNB2, LPAR6, LRRC47, MAGED1, MCM10, MCM7, MED22,
MELK, MMP2, MMP9, MPP1, MPPED2, MRPS2, MSRA, MUC16, NACC2, NANOG, NAP1L2, NARS2, NBPF10, NCAPD3, NCAPH, NDC80, NEFH, NELL2, NFATC3, NKG7, NOP56, NOTCH2, NOTCH3, NSG1, NT5DC2,
NUCLEOLIN, NXN, ODC1, OXCT1, PAEP, PAFAH1B1, PAK1, PBX3, PCF11, PDE4A, PDGFC, PDIA6, PER3, PFKP, PGAM1, PGD, PIK3C2B, PIK3CD, PITRM1, PLBD1, PLCXD1, PLXNA1, PNMA8A, POSTN, PRDX2,
PRKCA, PRKCB, PROM1, PRUNE2, PSMB2, PTGER3, PUF60, RAB21, RAB23, RCBTB2, RELB, RFC5, RIN2, RNF38, RPP38, RPS4Y1, RRM2, S100A8, S100A9, SACS, SAP30, SEPHS1, SF1, SFRP1, SH3BGRL3,
SHB, SLC22A1, SLC6A8, SMCHD1, SMTN, SORL1, SPART, SPHK1, SRD5A1, SRM, SRRM1, STAP2, STK26, SUB1, SUCLA2, TARP, TBC1D1, TBC1D16, TBL1X, TENT4A, TEX10, TGFB1, THAP11, THAP12, TMEM158,
TMEM35A, TMX4, TNFAIP8, TPM1, TRIM29, TRIP13, TRMT5, TRPS1, TSPYL5, TTC3, TYMS, UGP2, URI1, USP21, VAT1, WASF1, WNT5B, WWC3, YBX3, ZFP36L1, ZMIZ1

Down-regulated or lower (246):
CTSH, HEY1, ARHGEF6, HILPDA, TNXB, RSL24D1, SYT17, EMP2, ST3GAL5, THBS4, DACH1, FGFR3, ATP6V0E1, TPPP3, AGR2, ELOVL5, KLF4, IL6ST, CYB5R1, PLSCR4, FST, MT1E, EEF1A2, NPIPB3, KYNU,
NDUFS4, SERPINE2, CYB5A, MSMO1, DHRS7, IRF7, TFF3, GNG11, TCEAL9, APOC2, SERPINB2, OPHN1, LEF1, SVEP1, STAG2, MT1H, PPP1R15A, ALDH3A2, LMCD1, ABCA8, HSPA2, MGST2, SCAND1, CRYM, PLA2G2A,
HMGCS2, NGRN, MZT2A, CDH2, MT1F, ALCAM, ALDH3A1, EMC7, DUSP1, CFI, DDIT4, GALNT7, DNAJC6, AK4, SCD, SORD, PI3, VAMP8, TSPAN13, IL6, GATM, ATP6V1G1, GSTM3, GPR137B, ZNF652,
ADH1B, HPGD, FMO5, GALC, ATP2B1, F2RL1, RNF43, PDP1, CXCL2, TM7SF2, ISG15, GNAI1, CEACAM5, PCSK6, E2F2, TUBB2A, ABAT, JAM2, AKR1C3, TFF1, CXCL14, MAP7, CFB, ABLIM1, MARCKS,
THBD, SERPINA3, P4HTM, SAT1, CLDN4, NDUFB5, NPDC1, ACOX2, RPS6KA5, LMO2, DNAJA3, CRIP2, S100A7, CLEC2B, C1QTNF3, ASPN, BNIP3, SLC2A10, PBLD, HOPX, INSM1, C3, IFI27, GLUL, RNF167,
MEF2C, CXCL3, TBC1D9, SEL1L3, IFI6, NEDD9, BASP1, RAB11FIP1, SYNGR2, SERPINA5, IFIT1, RRAGD, HLA-DRA, TGM3, ECI2, PDCD4, BAMBI, MT3, LY75, MAFF, DCN, NR3C1, CFH, MAP2K6, LPL,
BEX1, NRCAM, DAXX, NDRG2, SCNN1B, SLC27A2, BTG2, TNFSF10, SLC26A2, CLTB, LY96, SLC1A1, PDGFD, PCK1, DEPP1, CAMLG, GFAP, ARHGEF3, PPARG, F3, NRN1, LAMP3, LHFPL6, COQ8A, MSX1,
IGFBP5, MRPS16, SWAP70, AGT, PAMR1, ZBTB18, FRZB, TIPARP, CA12, OXA1L, HSDL2, CXCL8, DNAJC12, TNNT1, ECM1, KLHL24, GPRC5A, STC1, ATF3, SFRP4, SPINK1, DKK1, CIB1, LBP, ASCL1,
SCGB2A1, UBL5, FOSB, F2R, STXBP2, AMACR, SKAP2, UGCG, JCHAIN, ZMYND8, AGTR1, GDF15, TOX3, SYT1, MT1HL1, IGFBP2, SCGB2A2, AREG, FAM162A, TSPAN31, APOLD1, PDLIM3, EPHB2, CADM1, METRN,
CLCN3, CRIP1, APH1B, COG7, NFKBIA, BIK, FABP7, ALDH1A3, RNASE1, LIMS1, CRNN, SERPINB1, SCGB1D2, TFPI2, POLD4, GPX1, APOD, P4HA1, SLC35G2, DEFB4A, CD52

Gene list: SKF-89976A
